Organism: Homo sapiens
Source: Harmonizome dataset CMAP Signatures of Differentially Expressed Genes for Small Molecules
Set type: small molecule perturbation
Association: gene-small molecule associations by differential expression of gene following small molecule perturbation
Measurement: gene expression by microarray

Increased expression (99):
- AAMDC (adipogenesis associated Mth938 domain containing)
- ACAN (aggrecan)
- AGT (angiotensinogen)
- AKT2 (AKT serine/threonine kinase 2)
- ALDH3A1 (aldehyde dehydrogenase 3 family member A1)
- ALDOB (aldolase, fructose-bisphosphate B)
- AMACR (alpha-methylacyl-CoA racemase)
- AP2A2 (adaptor related protein complex 2 subunit alpha 2)
- ASIC1 (acid sensing ion channel subunit 1)
- BAZ1B (bromodomain adjacent to zinc finger domain 1B)
- BIN1 (bridging integrator 1)
- CALD1 (caldesmon 1)
- CD6 (CD6 molecule)
- CDON (cell adhesion associated, oncogene regulated)
- CFAP410 (cilia and flagella associated protein 410)
- CHRNA6 (cholinergic receptor nicotinic alpha 6 subunit)
- CPQ (carboxypeptidase Q)
- CTIF (cap binding complex dependent translation initiation factor)
- CXCR4 (C-X-C motif chemokine receptor 4)
- DOC2B (double C2 domain beta)
- DUSP4 (dual specificity phosphatase 4)
- EHD2 (EH domain containing 2)
- ELAVL3 (ELAV like RNA binding protein 3)
- ESR1 (estrogen receptor 1)
- ETV6 (ETS variant transcription factor 6)
- FGF13 (fibroblast growth factor 13)
- FSCN1 (fascin actin-bundling protein 1)
- FZR1 (fizzy and cell division cycle 20 related 1)
- GNAS (GNAS complex locus)
- GPR176 (G protein-coupled receptor 176)
- H1-6 (H1.6 linker histone, cluster member)
- H4C3 (H4 clustered histone 3)
- HLA-DMB (major histocompatibility complex, class II, DM beta)
- IL32 (interleukin 32)
- IL36R (interleukin 36 receptor)
- INPP4A (inositol polyphosphate-4-phosphatase type I A)
- IQCC (IQ motif containing C)
- KCNQ2 (potassium voltage-gated channel subfamily Q member 2)
- KLF13 (KLF transcription factor 13)
- KLK8 (kallikrein related peptidase 8)
- KLRG1 (killer cell lectin like receptor G1)
- KRT31 (keratin 31)
- LAMC2 (laminin subunit gamma 2)
- LILRB3 (leukocyte immunoglobulin like receptor B3)
- LIMK1 (LIM domain kinase 1)
- LIN7A (lin-7 cell polarity scaffold A)
- LOX (lysyl oxidase)
- MAPK14 (mitogen-activated protein kinase 14)
- MAPK8 (mitogen-activated protein kinase 8)
- MARK4 (microtubule affinity regulating kinase 4)
- MDM2 (MDM2 proto-oncogene)
- MID1 (midline 1)
- MMP25 (matrix metallopeptidase 25)
- MYH14 (myosin heavy chain 14)
- MYL11 (myosin light chain 11)
- MYO7B (myosin VIIB)
- NDUFA2 (NADH:ubiquinone oxidoreductase subunit A2)
- NFKBIB (NFKB inhibitor beta)
- NFKBIL1 (NFKB inhibitor like 1)
- NOD2 (nucleotide binding oligomerization domain containing 2)
- NRIP3 (nuclear receptor interacting protein 3)
- PER1 (period circadian regulator 1)
- PER2 (period circadian regulator 2)
- PHACTR1 (phosphatase and actin regulator 1)
- PHOX2A (paired like homeobox 2A)
- PIK3IP1 (phosphoinositide-3-kinase interacting protein 1)
- PIP5K1A (phosphatidylinositol-4-phosphate 5-kinase type 1 alpha)
- PLSCR1 (phospholipid scramblase 1)
- POFUT1 (protein O-fucosyltransferase 1)
- POPDC3 (popeye domain cAMP effector 3)
- POU6F1 (POU class 6 homeobox 1)
- PSG7 (pregnancy specific beta-1-glycoprotein 7)
- R3HDM1 (R3H domain containing 1)
- RIPOR1 (RHO family interacting cell polarization regulator 1)
- RIPOR2 (RHO family interacting cell polarization regulator 2)
- RPL23AP32 (ribosomal protein L23a pseudogene 32)
- SDHB (succinate dehydrogenase complex iron sulfur subunit B)
- SERGEF (secretion regulating guanine nucleotide exchange factor)
- SIK3 (SIK family kinase 3)
- SLC12A8 (solute carrier family 12 member 8)
- SLC17A2 (solute carrier family 17 member 2)
- SLC35E2A (solute carrier family 35 member E2A (pseudogene))
- SLC7A8 (solute carrier family 7 member 8)
- SPAG8 (sperm associated antigen 8)
- SPEG (striated muscle enriched protein kinase)
- SPX (spexin hormone)
- SYNJ1 (synaptojanin 1)
- TAT (tyrosine aminotransferase)
- TBX5 (T-box transcription factor 5)
- TDRD12 (tudor domain containing 12)
- TTC38 (tetratricopeptide repeat domain 38)
- USP27X (ubiquitin specific peptidase 27 X-linked)
- UTP14A (UTP14A small subunit processome component)
- ZBTB17 (zinc finger and BTB domain containing 17)
- ZBTB7A (zinc finger and BTB domain containing 7A)
- ZC3H7B (zinc finger CCCH-type containing 7B)
- ZNF528 (zinc finger protein 528)
- ZNF639 (zinc finger protein 639)
- ZNF862 (zinc finger protein 862)

Decreased expression (99):
- ABHD18 (abhydrolase domain containing 18)
- ADGRG2 (adhesion G protein-coupled receptor G2)
- AKR1C2 (aldo-keto reductase family 1 member C2)
- ANP32A-IT1 (ANP32A intronic transcript 1)
- ARPIN (actin related protein 2/3 complex inhibitor)
- B9D2 (B9 domain containing 2)
- BTF3P11 (basic transcription factor 3 pseudogene 11)
- CAMK1D (calcium/calmodulin dependent protein kinase ID)
- CCT6B (chaperonin containing TCP1 subunit 6B)
- CD302 (CD302 molecule)
- CHMP7 (charged multivesicular body protein 7)
- CLCF1 (cardiotrophin like cytokine factor 1)
- CRY2 (cryptochrome circadian regulator 2)
- CYP2R1 (cytochrome P450 family 2 subfamily R member 1)
- DAPP1 (dual adaptor of phosphotyrosine and 3-phosphoinositides 1)
- DEAF1 (DEAF1 transcription factor)
- DNAL4 (dynein axonemal light chain 4)
- DNMT3A (DNA methyltransferase 3 alpha)
- ERCC4 (ERCC excision repair 4, endonuclease catalytic subunit)
- ERN2 (endoplasmic reticulum to nucleus signaling 2)
- ETAA1 (ETAA1 activator of ATR kinase)
- FAM204A (family with sequence similarity 204 member A)
- FHOD1 (formin homology 2 domain containing 1)
- GAA (alpha glucosidase)
- GINS4 (GINS complex subunit 4)
- GLB1L2 (galactosidase beta 1 like 2)
- GLS2 (glutaminase 2)
- GRTP1 (growth hormone regulated TBC protein 1)
- GSTA4 (glutathione S-transferase alpha 4)
- GSTT4 (glutathione S-transferase theta 4)
- GUSBP3 (GUSB pseudogene 3)
- HDAC11 (histone deacetylase 11)
- HDAC7 (histone deacetylase 7)
- HOXC8 (homeobox C8)
- HSD17B1 (hydroxysteroid 17-beta dehydrogenase 1)
- INO80D (INO80 complex subunit D)
- KCNMB3 (potassium calcium-activated channel subfamily M regulatory beta subunit 3)
- KLHL25 (kelch like family member 25)
- KREMEN2 (kringle containing transmembrane protein 2)
- KRT16 (keratin 16)
- LHX6 (LIM homeobox 6)
- MAN2C1 (mannosidase alpha class 2C member 1)
- MC1R (melanocortin 1 receptor)
- METTL2B (methyltransferase 2B, tRNA N3-cytidine)
- MRM1 (mitochondrial rRNA methyltransferase 1)
- NABP2 (nucleic acid binding protein 2)
- NAV2 (neuron navigator 2)
- OVGP1 (oviductal glycoprotein 1)
- PADI1 (peptidyl arginine deiminase 1)
- PADI3 (peptidyl arginine deiminase 3)
- PARD6A (par-6 family cell polarity regulator alpha)
- PARG (poly(ADP-ribose) glycohydrolase)
- PCSK7 (proprotein convertase subtilisin/kexin type 7)
- PDPR (pyruvate dehydrogenase phosphatase regulatory subunit)
- PHACTR4 (phosphatase and actin regulator 4)
- PHEX (phosphate regulating endopeptidase X-linked)
- PILRB (paired immunoglobin like type 2 receptor beta)
- PLCB3 (phospholipase C beta 3)
- PLD2 (phospholipase D2)
- PLEKHG6 (pleckstrin homology and RhoGEF domain containing G6)
- PLEKHM2 (pleckstrin homology and RUN domain containing M2)
- PNPLA6 (patatin like domain 6, lysophospholipase)
- POM121 (POM121 transmembrane nucleoporin)
- PP14571
- PPT2 (palmitoyl-protein thioesterase 2)
- PRF1 (perforin 1)
- RAB3A (RAB3A, member RAS oncogene family)
- RALGPS2 (Ral GEF with PH domain and SH3 binding motif 2)
- RASAL1 (RAS protein activator like 1)
- RFXAP (regulatory factor X associated protein)
- RPAP2 (RNA polymerase II associated protein 2)
- RPS6KA4 (ribosomal protein S6 kinase A4)
- SAYSD1 (SAYSVFN motif domain containing 1)
- SDC3 (syndecan 3)
- SEMA4D (semaphorin 4D)
- SLC12A6 (solute carrier family 12 member 6)
- SLC9A5 (solute carrier family 9 member A5)
- SND1-IT1 (SND1 intronic transcript 1)
- SNHG20 (small nucleolar RNA host gene 20)
- SOWAHC (sosondowah ankyrin repeat domain family member C)
- STAG3 (STAG3 cohesin complex component)
- STK11 (serine/threonine kinase 11)
- SUZ12P1 (SUZ12 pseudogene 1)
- TAOK1 (TAO kinase 1)
- TENT5C (terminal nucleotidyltransferase 5C)
- TEP1 (telomerase associated protein 1)
- TGFB3 (transforming growth factor beta 3)
- TMEM121 (transmembrane protein 121)
- TOM1 (target of myb1 membrane trafficking protein)
- TTBK2 (tau tubulin kinase 2)
- USB1 (U6 snRNA biogenesis phosphodiesterase 1)
- VEZT (vezatin, adherens junctions transmembrane protein)
- VPS39 (VPS39 subunit of HOPS complex)
- WDR62 (WD repeat domain 62)
- XKR8 (XK related 8)
- ZNF324 (zinc finger protein 324)
- ZNF652 (zinc finger protein 652)
- ZNF668 (zinc finger protein 668)
- ZNF747 (zinc finger protein 747)

Gene set: (-)-isoprenaline-6833
